Compendium Cd8 Cell Data GSE111902 2
Mus musculus, Enrichr library RNAseq Automatic GEO Signatures Mouse

Study: GSE111902
Set type: genes differentially expressed between conditions of a GEO RNA-seq study

Up-regulated or higher (250):
1700001O22Rik, A630001G21Rik, Aak1, Abca2, Abhd2, AC149090.1, Acot7, Acsbg1, Adam19, Adora2a, Ahnak, Ankrd50, Ap1g2, Apaf1, Apobec3, Apobr, Arhgap26, Arhgap45, Arhgef18, Asxl1, Atf6, Atg16l2, Atp10a, Atp2b1, Atp2b4,
Atp8b2, Atp8b4, Atxn1, B4galt5, Baiap3, Bicral, Cacng8, Camk1d, Casp3, Cblb, Ccdc50, Ccl5, Ccr2, Ccr5, Cd28, Cd44, Cd47, Cd48, Cdc25b, Cdkn1b, Cep250, Chsy1, Cldn12, Cln3, Cobll1,
Coro7, Crot, Ctla2a, Ctsw, Cx3cr1, Cxcr3, Cxcr6, Dennd1c, Dennd4c, Dennd5a, Dnajc1, Dock2, Dock5, Dok2, Dtx3, Epsti1, Ern1, Ezh2, F2r, Fhip1b, Fyn, Gdf11, Gimap3, Gimap4, Gimap7,
Gimap8, Gm14295, Gm17132, Gm8369, Gna15, Gng2, Gnptab, Gpr183, Gramd1b, Gramd2b, Gsap, Gvin2, Gzmb, Gzmk, H2-Q5, H2-Q6, H2-Q7, Hdhd5, Helz2, Hip1, Hip1r, Hipk1, Hmgb2, Hopx, Icos,
Id2, Ifit1bl1, Igf2r, Ikzf3, Il12rb1, Il12rb2, Il18r1, Il18rap, Itga4, Itgal, Itgax, Itgb1, Jak3, Kcnk5, Kdm3b, Kdm6a, Khnyn, Kif21b, Klrc1, Klrc2, Klrk1, L1cam, Lancl3, Lax1, Lfng,
Lgals3, Lilrb4b, Lrba, Lrrk1, Ltk, Ly6a, Ly6c2, Man2a1, Mapre2, Lpcat4, Mdfic, Mink1, Ms4a4b, Ms4a6b, Mx1, Myo1f, Myo9b, N4bp1, Nabp1, Nbeal2, Nccrp1, Nek7, Nfatc2, Nfatc3, Nipal3,
Nlrc5, Nod1, Nrp1, Nsd2, Nsmaf, Ogt, Osbpl3, Pbxip1, Peak1, Pear1, Phf21a, Pik3ap1, Pim1, Plcd1, Plek, Plekhb2, Pogk, Pou2f2, Pou6f1, Ppm1j, Ppp1r12a, Ppp3cc, Prex1, Prkca, Prr13,
Prrc2b, Prss16, Prss30, Pstpip1, Ptms, Ptpn22, Ptprj, Rap2a, Rbl2, Rgs3, Ric1, Rinl, Rnf138, Rora, Rptor, Runx2, S100a10, S100a4, S100a6, Samhd1, Sfi1, Sh2d3c, Sipa1, Slamf7, Slc1a5,
Slc20a1, Slc2a3, Slc4a7, Slco3a1, Smap1, Smpdl3b, Snai3, Snx14, Xdh, Sos2, Spn, St3gal6, Stat4, Stk39, Sytl2, Tacc1, Tbc1d22b, Tbkbp1, Tbl2, Tbx21, Tcirg1, Thtpa, Thy1, Tigit, Tle3,
Tm6sf1, Tob1, Top2a, Traf1, Trim5, Ttc39b, Tulp4, Tyk2, Unc119b, Unc5a, Usp48, Vmp1, Vps54, Wdr95, Wfikkn2, Wipf1, Xylt1, Ybx3, Zbtb7b, Zdhhc18, Zfc3h1, Zfhx2, Zfp169, Zfp445, Zswim8

Down-regulated or lower (250):
Ccr9, Actn1, Acvr1b, Ahsa1, Arrb1, Art4, Atic, Atp1b1, Atxn10, Bbc3, Bzw2, Ccnd2, Ccr7, Cct4, Cd74, Cox7a2l, Csf1r, Cxcr4, Cybb, Dad1, Dag1, Dapl1, Ddit4, Dnaja1, Dusp6,
Dzip1, Eef1a1, Eef1b2, Eef1d, Eef1g, Egr1, Ehd1, Eif2s3y, Eif4a1, Eif4b, Elovl5, Eng, Epb41l2, Erf, Ets2, Fau, Fbl, Fkbp4, Fmnl3, Fn1, Ggt5, Gm10275, Gm15500, Gm28439, Gm4332,
Gm7536, Gm9843, Gpatch4, Gpr146, H2-Aa, H2-Ab1, H2-Eb1, H2-Ob, Hmgn1, Hsd17b11, Hsp90ab1, Hspa8, Hspa9, Idh2, Ifngr2, Ift80, Igf1r, Igfbp4, Ighm, Igkc, Il21r, Il4ra, Il6ra, Il6st, Impdh2,
Itgae, Itm2a, Kcnn4, Kdm6b, Mpp1, Klk8, Klra4, Krt5, Lbh, Ldlrap1, Lef1, Lipa, Lrig1, Lrrc75b, Lyz2, Mettl9, mt-Atp6, mt-Atp8, mt-Co1, mt-Co2, mt-Cytb, mt-Nd1, mt-Nd3, Psap, Mturn,
Mybbp1a, Nedd4l, Myc, Npc2, Nsg2, Oasl2, Id3, Pacsin1, Patj, Pcbp1, Pdk1, Pdlim1, Pik3ip1, Plekha1, Plekhg2, Plekho1, Polr1h, Pou2af1, Ppia, Ppp1r14b, Prdx6, Prkd3, Ptma, Rab3ip, Rab6b,
Rabac1, Ralgps2, Rapgef4, Rarg, Rbm38, Rflnb, Rgs10, Rnf130, Rpl10, Rpl10-ps3, Rpl10a, Rpl11, Rpl13, Rpl14, Rpl15, Rpl15-ps3, Rpl17, Rpl18a, Rpl19, Rpl21, Rpl22l1, Rpl23, Rpl23a, Rpl26, Rpl28,
Rpl28-ps1, Rpl3, Rpl31, Rpl31-ps8, Rpl35, Rpl35a, Rpl35rt, Rpl36a, Rpl37, Rpl37a, Rpl39, Rpl4, Rpl41, Rpl6, Rpl7, Rpl7a, Rpl8, Rpl9, Rplp0, Rplp1, Rplp2, Rps10, Rps11, Rps12-ps3, Rps14,
Rps15, Rps15a, Rps16, Rps16-ps2, Rps17, Rps18, Rps19, Rps2, Rps20, Rps21, Rps23, Rps24, Rps25, Rps26, Rps27a, Rps28, Rps29, Rps3, Rps3a1, Rps4x, Rps5, Rps6, Rps7, Rps7-ps3, Rps8,
Rps9, Rpsa, Rras2, Scml4, Selenop, Sell, Sema4b, Sh3bp5, Sh3pxd2a, Slc12a7, Slc16a5, Slc49a4, Smad1, Smurf2, Sorcs2, Sox4, Add1, Srm, Ssh2, St6gal1, St8sia1, Stip1, Tbl1x, Tcf7, Tdrp,
Tfap4, Tgtp1, Timp2, Tlr12, Tmem38b, Tmsb10, Tnfaip8, Tox, Tpd52, Tpt1, Tpt1-ps3, Treml2, Trib2, Trio, Trp53, Tsc22d3, Tspan13, Tspan32, Ttc3, Tuba1b, Tuba4a, Tubb5, Uba52rt, Vps37b, Wls
